# CPC006 MDST8 6H-mk-0591-80.0

Organism: Homo sapiens
Source: Enrichr library LINCS L1000 Chem Pert
Set type: genes differentially expressed after treatment with a drug or compound
Resource: https://clue.io/

Up-regulated or higher (73):
- XPO7 (exportin 7)
- CDK16 (cyclin dependent kinase 16)
- ICMT (isoprenylcysteine carboxyl methyltransferase)
- BIRC3 (baculoviral IAP repeat containing 3)
- ASPN (asporin)
- BCL6 (BCL6 transcription repressor)
- APBA1 (amyloid beta precursor protein binding family A member 1)
- IL6ST (interleukin 6 cytokine family signal transducer)
- PKIG (cAMP-dependent protein kinase inhibitor gamma)
- CALY (calcyon neuron specific vesicular protein)
- C5 (complement C5)
- CCL25 (C-C motif chemokine ligand 25)
- PTK2B (protein tyrosine kinase 2 beta)
- INF2 (inverted formin 2)
- GZMK (granzyme K)
- ZNF83 (zinc finger protein 83)
- IGFBP2 (insulin like growth factor binding protein 2)
- DDB2 (damage specific DNA binding protein 2)
- KAT6B (lysine acetyltransferase 6B)
- PRL (prolactin)
- ARIH1 (ariadne RBR E3 ubiquitin protein ligase 1)
- BRD4 (bromodomain containing 4)
- KAT2B (lysine acetyltransferase 2B)
- HSPH1 (heat shock protein family H (Hsp110) member 1)
- IFT122 (intraflagellar transport 122)
- PPP2R5D (protein phosphatase 2 regulatory subunit B'delta)
- DDX19A (DEAD-box helicase 19A)
- NRG1 (neuregulin 1)
- MELK (maternal embryonic leucine zipper kinase)
- FZD9 (frizzled class receptor 9)
- ZNF821 (zinc finger protein 821)
- KRT31 (keratin 31)
- ACSF2 (acyl-CoA synthetase family member 2)
- FFAR2 (free fatty acid receptor 2)
- EN1 (engrailed homeobox 1)
- PARD3 (par-3 family cell polarity regulator)
- CUL4B (cullin 4B)
- ADIPOR2 (adiponectin receptor 2)
- RAB11B (RAB11B, member RAS oncogene family)
- MNAT1 (MNAT1 component of CDK activating kinase)
- LOC100508797
- CEP57 (centrosomal protein 57)
- CSHL1 (chorionic somatomammotropin hormone like 1)
- ARHGAP35 (Rho GTPase activating protein 35)
- CREB1 (cAMP responsive element binding protein 1)
- DLEC1 (DLEC1 cilia and flagella associated protein)
- CACNA1I (calcium voltage-gated channel subunit alpha1 I)
- ATP2B2 (ATPase plasma membrane Ca2+ transporting 2)
- ABAT (4-aminobutyrate aminotransferase)
- ALDH7A1 (aldehyde dehydrogenase 7 family member A1)
- ZSCAN2 (zinc finger and SCAN domain containing 2)
- COPS8 (COP9 signalosome subunit 8)
- ADCK2 (aarF domain containing kinase 2)
- NRSN2 (neurensin 2)
- ASAP3 (ArfGAP with SH3 domain, ankyrin repeat and PH domain 3)
- ASPA (aspartoacylase)
- ZSCAN18 (zinc finger and SCAN domain containing 18)
- ARHGAP25 (Rho GTPase activating protein 25)
- SMARCD2 (SWI/SNF related BAF chromatin remodeling complex subunit D2)
- FSCN1 (fascin actin-bundling protein 1)
- IGHM (immunoglobulin heavy constant mu)
- IGFBP1 (insulin like growth factor binding protein 1)
- JMJD7 (jumonji domain containing 7)
- EID1 (EP300 interacting inhibitor of differentiation 1)
- ESR1 (estrogen receptor 1)
- IMPDH1 (inosine monophosphate dehydrogenase 1)
- AKR1C1 (aldo-keto reductase family 1 member C1)
- NRTN (neurturin)
- CASC3 (CASC3 exon junction complex subunit)
- CSF2RA (colony stimulating factor 2 receptor subunit alpha)
- CYLD (CYLD lysine 63 deubiquitinase)
- CCND2 (cyclin D2)
- ARHGAP28 (Rho GTPase activating protein 28)

Down-regulated or lower (57):
- AAK1 (AP2 associated kinase 1)
- ACO2 (aconitase 2)
- ACTL8 (actin like 8)
- AMPD2 (adenosine monophosphate deaminase 2)
- APOOL (apolipoprotein O like)
- ARL6IP4 (ARF like GTPase 6 interacting protein 4)
- ATP6V0E2 (ATPase H+ transporting V0 subunit e2)
- B4GALT1 (beta-1,4-galactosyltransferase 1)
- B9D2 (B9 domain containing 2)
- BABAM2 (BRISC and BRCA1 A complex member 2)
- CDC42 (cell division cycle 42)
- CEP104 (centrosomal protein 104)
- CHCHD7 (coiled-coil-helix-coiled-coil-helix domain containing 7)
- CIB2 (calcium and integrin binding family member 2)
- CLN8 (CLN8 transmembrane ER and ERGIC protein)
- CPNE6 (copine 6)
- CSF2RA (colony stimulating factor 2 receptor subunit alpha)
- CSH1 (chorionic somatomammotropin hormone 1)
- CTAG2 (cancer/testis antigen 2)
- CXCR3 (C-X-C motif chemokine receptor 3)
- DKK3 (dickkopf Wnt signaling pathway inhibitor 3)
- DNAH6 (dynein axonemal heavy chain 6)
- DNPH1 (2'-deoxynucleoside 5'-phosphate N-hydrolase 1)
- DNTTIP2 (deoxynucleotidyltransferase terminal interacting protein 2)
- EIF2B3 (eukaryotic translation initiation factor 2B subunit gamma)
- EIF4B (eukaryotic translation initiation factor 4B)
- FTSJ1 (FtsJ RNA 2'-O-methyltransferase 1)
- HEY1 (hes related family bHLH transcription factor with YRPW motif 1)
- HTATSF1 (HIV-1 Tat specific factor 1)
- IL22RA1 (interleukin 22 receptor subunit alpha 1)
- IREB2 (iron responsive element binding protein 2)
- IRF1 (interferon regulatory factor 1)
- ITGB2 (integrin subunit beta 2)
- LILRB3 (leukocyte immunoglobulin like receptor B3)
- MAPKBP1 (mitogen-activated protein kinase binding protein 1)
- NOC2L (NOC2 like nucleolar associated transcriptional repressor)
- NOX1 (NADPH oxidase 1)
- NPRL3 (NPR3 like, GATOR1 complex subunit)
- NRIP3 (nuclear receptor interacting protein 3)
- PCLAF (PCNA clamp associated factor)
- PGRMC1 (progesterone receptor membrane component 1)
- PLSCR1 (phospholipid scramblase 1)
- PRKAR1A (protein kinase cAMP-dependent type I regulatory subunit alpha)
- PRKAR1B (protein kinase cAMP-dependent type I regulatory subunit beta)
- PVR (PVR cell adhesion molecule)
- RETSAT (retinol saturase)
- RREB1 (ras responsive element binding protein 1)
- SEC61A2 (SEC61 translocon subunit alpha 2)
- SNTB2 (syntrophin beta 2)
- ST8SIA3 (ST8 alpha-N-acetyl-neuraminide alpha-2,8-sialyltransferase 3)
- STX1A (syntaxin 1A)
- STX4 (syntaxin 4)
- TBPL1 (TATA-box binding protein like 1)
- THAP12 (THAP domain containing 12)
- TMEM8B (transmembrane protein 8B)
- UGGT1 (UDP-glucose glycoprotein glucosyltransferase 1)
- ZNF10 (zinc finger protein 10)
